Organism: Homo sapiens
Source: KnockTF
Method: differential expression after knockdown or knockout of a transcription factor or cofactor; direction is not given

Most changed genes, in the source's order (500):
IL5, HSD11B2, PDC, MAP3K15, HMCN1, ZNF750, GSC2, C9orf152, NLRP7, GPR88, RYR1, ART3, SLC4A10, LY75, LINC01590, CECR7, CTCFL, KRT6A, CHRNB4, ITIH1, DNAJB7, GIMAP7, SYNPR, FBLN5, MIR17HG,
SNORD114-3, FAM9A, FER1L5, PSCA, ANKRD34C, TRIM71, FREM3, LGSN, PROKR2, HYAL3, COLCA1, NSUN7, PRAP1, SLC35F4, CPB2, SCN10A, ZNF662, GABARAPL3, IL22RA2, PTH, SMTNL2, PRM3, IGLL1, FAM163A, HTN3,
IFNA4, IL26, TAAR2, LANCL3, FGF7P3, C6orf15, SERPINB11, OR10J1, LOC285627, SLCO2A1, TMEM91, PPEF1, GZMM, ZNF417, GKN1, RPL23AP53, FAM47C, TXNDC2, NKAIN3, IYD, COL6A3, CYP4X1, FAAH2, GUCA2B, LELP1,
ASZ1, CNGA1, CIMAP1C, PIM2, KEL, CMTM2, SCN3A, SBSN, KRTAP4-1, ISX, MTNR1A, MMRN1, IGSF6, TCF24, KCNAB3, FBLN7, CCL19, LOC154872, DDX19B, DUOX2, FOXL2, CAPZA3, CCDC38, TAS2R13, NHERF2,
FCN3, FCGR1A, LIN28B, RAMP3, APCDD1, REG1CP, WWC2, H3-4, TAS2R7, CAPN11, HPDL, NRG4, CAGE1, CDKN2B, IFNA7, LECT2, RAD21L1, RGS22, ADCY8, SLC45A1, RERGL, TAS2R39, MSH4, ZCCHC13, C20orf141,
USP44, SOHLH2, RCSD1, EVI2B, BTF3P11, LRRC18, DEFB127, KRT85, LOC440704, OR10A5, FGFBP2, KCND2, WBP2NL, TRIL, INMT, EPHX3, BCL2A1, CYP7A1, CT62, P2RY1, GOLGA6L6, POU1F1, JAKMIP1, ABCC11, NMUR1,
CRYGA, H3C8, ZNF132, CAPNS2, LINC01587, FMR1NB, SYTL1, DDX53, POTEM, KRTCAP3, ATXN7L2, SLAMF8, SERPING1, LOC100499194, SCNN1D, GRK7, SLC7A10, PNMT, NPTX2, CHRM2, NTS, CPNE5, OR2B6, MYCBPAP, SPRR1A,
OR12D3, UBE2QL1, PRTN3, RBM46, PRORSD1P, LEMD1, LOC284379, CES5A, PI16, C16orf78, TMEM52, CCNP, C3orf62, IL36R, IRX4, CMTM5, H2BW2, KIF19, INSL6, DRD1, CCDC158, FAM47E, IL19, NOSTRIN, GSTA3,
MYH1, KCNJ11, NPAS1, PIK3CD-AS1, TCN1, C10orf71, PC, CR2, CA10, NPHS2, SLC6A1, TIPE3, TRPM5, ALDH3A1, MYBPH, DEFA5, DNAAF8, PKD2L2, NNMT, C20orf173, LUZP2, SFTA1P, KRTAP9-9, C16orf86, OTOS,
RPGRIP1, CBLN1, ZMYND15, EGFL7, FLJ25758, HCG11, PIP5KL1, KRT13, KRT23, DPEP3, CRYGC, SMG6, CD37, SUN3, EXTL1, FGF20, OR1D5, PLGLB2, NLRP5, OR10H1, NPC1L1, MAP4K2, CTF1, LOC283194, ATXN8OS,
MALL, FAM9C, HYDIN, ALDH1A2, MGC2889, ADAM32, CPO, LOC145837, ELFN1, PRAMEF12, OR6A2, IL3, IL17B, PCDHA2, PRSS37, KIAA0087, FZD10, FNDC11, CDH18, MSTN, LRRTM4, MMP15, GPR183, TM4SF4, CRYGN,
PCDHB5, MIOX, LRRC3, CLDN14, CCRL2, LCE1B, MX2, SRRM5, ACER1, DIO3, IBSP, SLC17A2, HBD, ACTRT2, FGF19, KCNN1, EGLN2, BFSP2, PPIEL, CFAP57, OLIG3, KRTAP8-1, SLC9A2, GDF10, FAM9B,
FLG, BBOX1, PGBD1, DCAF12L1, HTR1A, SH2D2A, IAPP, MIR4313, RNASE3, OOEP, PRM1, IL20, MYH3, CCDC106, OR4D2, PRSS8, IL10, WFDC11, H2BC14, LRRTM1, CALM1, INSC, MGAT4C, OR1A2, PRR9,
ITFG2, MAPK8IP1, DNM1P35, PHOX2A, HTR1D, BSPRY, OLFM4, CCL25, KLHL11, SERPINA3, OR5K1, MYOZ1, CYP11B2, OR2M4, RASGEF1C, FABP2, NPFFR2, POLR3E, LINC01551, GK2, SERPINA6, ENPP6, CA9, C4orf17, LOC284632,
MLANA, INSM2, LOC339568, PRSS54, LOC441601, RACGAP1P1, ZBTB22, SNCB, FAM66D, FLT3, KIF27, LOXL3, TCAP, NTSR1, PRR18, PHF2P1, SMR3B, GAB4, ITGB1BP2, SCN2B, JSRP1, OPCML, MYO1A, BTBD8, ZNF613,
ESX1, NMBR, RAG2, IQCF5, TMEM176A, HBBP1, LPAR3, PMCHL2, DGCR6L, SNORA65, CACNA1H, VAT1L, SCGN, KCTD21, DEFB124, ABCG5, CNN1, TAS2R9, C4BPA, PNPLA1, UGT2B4, RASL11B, MUC2, FAM78B, CHRND,
GABRQ, MFAP2, KRTAP5-9, RASGRP4, AADAC, IL13RA2, C16orf82, NLRP6, PCDHGB6, FBXL22, CD69, GRIK1-AS1, HHLA2, KRTAP9-8, HCG27, MTTP, KCNK9, ZNF488, EPHA6, SLC17A8, COL23A1, SNTN, SLC18A3, NPBWR2, AZU1,
PCDH19, ADCY10, FIGLA, NRN1, ZNF705G, PAX5, LAG3, KRTAP3-2, PRPS1L1, VIPR2, ZNF296, SRY, CIMAP1D, VENTXP1, TRAT1, CYP4Z2P, RBP4, NAALADL2, SEL1L2, JAML, CNTD1, S100A12, REN, EMILIN1, KHDC1L,
TRIM40, TLL1, H3C7, SLC6A14, SMTNL1, GNA14, SP5, DPPA2, UCN3, PRSS55, TMEM95, AKT1S1, AZGP1P1, DNMT3L, RTBDN, LOC285740, OR51E1, ASPDH, BTK, BRD7P3, RNASE6, MYH6, CAMP, HCG22, SCG3,
NHLH2, ZNF732, SLC23A1, LIM2, INGX, SLC39A12, KRT35, NANOS2, CYP2W1, GCM2, ZNRF4, MAGEA6, PHKG1, TBC1D28, CCDC3, DLX3, DCAF4L1, SPATA8, CBX8, PRDM12, IFNW1, KLKB1, FRMD7, NRXN2, FCMR

Perturbed factor: TFE3 (DataSet_03_275)
